# Meki Gdc-0973 G007-Lk Hct-15 GSE123807 2

Organism: Homo sapiens
Source: Enrichr library RNAseq Automatic GEO Signatures Human
Set type: genes differentially expressed between conditions of a GEO RNA-seq study

Up-regulated or higher (250):
AC006011.4, AC009060.2, AC010547.9, AC011330.5, AC068533.7, ADCY10P1, AGPAT2, AHNAK, AL590235.1, ANKHD1-EIF4EBP3, ANKIB1, ANKLE1, ANKRD33B, ANKRD9, ANKS1A, AP003068.18, AP003419.11, APBB1, APOC1, AQP6, ARAP3, ASB9, BIRC2, BIRC6, C13orf42,
C1QL4, C1QTNF1, CA5A, CABP1, CALB1, CAPN9, CAPS2, CAV1, CAV2, CCDC144BP, CCDC62, CCDC71L, CDHR2, CEP350, CFAP157, CH17-472G23.2, CHKB-CPT1B, CHST11, CICP14, CILP2, CLEC18B, CNTNAP1, COCH, COMMD3-BMI1, CPE,
CTD-3074O7.11, CX3CL1, CYB5R2, CYP26A1, DENND5B, DNAAF19, DNAJB4, DNASE1, DPYD, DST, DYNC1H1, DYSF, EEF1A1P19, EHD2, ELMOD3, ERN2, FAM167A, FAM231D, FAR2P1, FEZF1, FGFR3, FNBP1, FSCN1, FSD1, GALNT1,
GLOD5, GPM6A, GPR161, GPRC5C, GPX1, GRK5, GUSBP3, HECTD4, HELZ2, HERC1, HERC2, HERC2P3, HERC4, HERPUD1, HR, HSPA1A, HSPB1, IFI44L, IGFBP6, IL10RA, IMPG2, IQGAP2, IZUMO1, JAM2, KIAA1549,
KIAA1671, KMT2C, L3MBTL3, LASP1NB, LGALS1, LRRC37A11P, LTK, LUZP6, LYL1, LYST, MACF1, MAST1, MAST3, MCAM, MEGF9, MFSD2B, MLLT11, MPP2, MRC2, MT-ATP8, MT-CO2, MT-ND1, MT-ND2, MT-ND3, MT-ND4,
MT-ND4L, MT-ND5, MT-ND6, MT1M, MTATP6P1, MTND1P23, MTND2P28, MTNR1A, MYO15B, MYO9A, NBPF10, NBPF14, NBPF19, NBPF20, NFIX, NFKB2, NKTR, NOS3, NOTCH3, NPHS1, NRG4, OPRD1, ORAI2, OVOL2, PCDH12,
PDGFA, PHACTR1, PI4KAP1, PIGY, PITPNM1, PLA2G4C, PPP1R3G, PRAC2, PRDM7, PTGES3L-AARSD1, PTPRJ, PYY2, RAB43, RAB4B-EGLN2, RALGAPA2, RASD2, RASGRF2, RASGRP3, RBPMS, RELB, RGPD6, RGPD8, RGS2, RNASEK, RNF157,
ROPN1L, RP1-228P16.1, RP1-76C18.1, RP11-1223D19.5, RP11-296A16.1, RP11-340I6.6, RP11-34P13.15, RP11-458D21.5, RP11-468E2.1, RP11-529K1.3, RP11-726G1.1, RP11-727A23.1, RP11-745O10.4, RP11-749H20.3, RP11-831H9.11, RP11-989E6.13, RP4-730K3.3, RPS3AP5, RPSAP54, RUSC2, S100A6, SELENOH, SELENOW, SEPTIN5, SGK2,
SGPP2, SH3PXD2B, SHBG, SHISAL2A, SLC12A4, SLC12A7, SLC2A6, SLC44A4, SLC44A5, SMIM11, SRRM3, SSUH2, ST8SIA1, STAT3, STAT5A, STPG1, STPG3, SULF2, TAP1, TGFB1I1, TGM2, TMEM256-PLSCR3, TNFRSF9, TNFSF10, TPST1,
TPST2, TRAK2, TSSK3, TTBK2, TTLL6, UAP1L1, UBR4, ULBP2, UPK3BL1, URAHP, USP2, USP32, USP50, UTS2, VSIG10L, VWCE, WASH4P, WNT10A, XXBAC-BPG181B23.6, YTHDF2P1, ZDHHC11B, ZFHX2, ZNF347, ZNF506, ZNF516

Down-regulated or lower (250):
TMEM18, RP11-124L9.1, RRN3P2, MRPL2, AC009950.1, LY6G5B, FGF9, ZNF587B, ZNF79, CFAP57, SYS1-DBNDD2, RP11-468E2.4, DDX51, CENPC, ANAPC7, OARD1, JAKMIP2, PARM1, SPATA33, FAM9C, FAM156B, RP1L1, LHX4, CHURC1-FNTB, TMEM222,
RP11-140L24.4, AC243587.1, DNM1, TMX4, AARSD1, RP4-777O23.3, RP11-98J23.2, NSUN3, RP11-550F7.1, ZC3H10, MAP3K15, AKR7A2, CHRFAM7A, DIPK1B, SPIN4, CCDC192, IL9R, SLC23A2, GPATCH3, SPDYE15, POGLUT1, SMG1P2, SLC25A10, RNF182, PARD6B,
NPFFR1, FOXQ1, SPTSSA, RP11-333E13.2, MEPCE, APCDD1, MARCKSL1, NUP210L, TSACC, SNRK, CISH, INTS9, MAML3, ADAM21, CTC-487M23.8, SPOUT1, DHDH, OLA1P3, CTD-2116N17.1, PYCR3, ZNF100, THAP9, CNIH3, RP11-321N4.5, CNPY3,
BMPR1B, UNK, CCDC97, MYSM1, KIF6, RCCD1, MACC1, SLC2A1, URI1, RP11-159D12.5, RP11-326C3.16, RPS10-NUDT3, MYC, GNRHR2, ZNF141, ATF5, BCS1L, NUAK1, TRA2A, CMPK2, RP11-45M22.4, SIGLEC10, ITGB1BP2, GRPEL1, C8orf33,
BLOC1S3, NAA38, TMED6, RP11-611O2.3, CTD-2132N18.3, RBM44, CHTOP, ARRDC4, CRYBB3, ADGRD1, ZNF704, ZFP91-CNTF, PDX1, RP11-618P17.4, ABHD17B, SKP1P1, F8A3, HGH1, FTSJ3, CDH13, DCDC1, TREX1, RND3, SMIM11B, EFCC1,
ZNF526, STPG4, ANKHD1, FPGS, EPC2, CEMIP, CLIP4, ZNF721, CNOT3, CDKN2C, TRUB1, TMEM14A, ARHGEF35, PHLDA1, ZNF324, RP11-542C16.2, KCNV1, ZNF503, SLC7A5P1, HECW2, UPF3B, DEPDC4, PIGM, CLDN11, P2RY11,
ZNF764, ADISSP, RPL14P1, CCDC180, RP11-762H8.2, EPS15P1, CATSPERB, CCN1, RP11-729L2.2, URM1, ARRDC3, KIF26B, SHLD3, SLC39A3, MZT2B, AFG3L1P, RP11-762I7.5, DOK3, MRPS33, RP11-545J16.1, MESP1, ZNF714, RP13-228J13.5, CCDC3, ADAT1,
CRNKL1, ZNF646, DCPS, MED31, EWSR1, RP11-2C24.9, RP11-166B2.1, IL9RP3, POU3F3, AP002884.2, CTAGE15, MT1E, NFYB, PROCA1, CLK1, RPL7P1, CYB561D2, SOX9, LEF1, ANOS2P, SP9, TTC7A, PDE4B, RPL7P9, FOXC1,
ACTL8, RPL23AP53, FOXD4, KLHL41, SKIDA1, GUSBP9, DYRK2, B3GAT2, ZNF12, SENP3-EIF4A1, XXBAC-BPG246D15.9, ING2, ZNF254, SPATA2, CLDN5, RPS18, RP11-20I23.1, MGAT1, KICS2, HMGN2P5, SMIM45, ISY1-RAB43, ALDH3A1, TGIF2-RAB5IF, SLX1B,
DYRK1A, ING1, PPIG, ZMYND8, RAD9B, FAM76B, SAFB2, GALR2, ANKMY1, AC008522.1, DCAF16, SMTN, ADORA1, SUMO3, RPL15P3, FERP1, PRR22, ANKRD16, AIP, RP11-598P20.5, NR1D2, RP11-1035H13.3, CSK, POM121B, RP11-1212A22.4

Study: GSE123807
